Gene list: CRCGN009_HEPG2_24H:N15
Species: Homo sapiens
Database: Harmonizome dataset Carcinogenome Chemical Perturbation Carcinogenicity Signatures
Description: 9-ethyl-9h-carbazol-3-amine hydrochloride 5.07 um perturbation at 24 h in HEPG2 (Carcinogenome)
Set type: small molecule perturbation
Association: gene-small molecule perturbation associations by differential expression of gene following small molecule perturbation
Measurement: gene expression by L1000 assay

Increased expression (19):
- P4HTM (prolyl 4-hydroxylase, transmembrane)
- DYNLT3 (dynein light chain Tctex-type 3)
- ADRB2 (adrenoceptor beta 2)
- MLLT11 (MLLT11 transcription factor 7 cofactor)
- LPAR2 (lysophosphatidic acid receptor 2)
- MOK (MOK protein kinase)
- NOTCH1 (notch receptor 1)
- RRS1 (regulator of ribosome synthesis 1)
- NUDT9 (nudix hydrolase 9)
- GPER1 (G protein-coupled estrogen receptor 1)
- IKBKE (inhibitor of nuclear factor kappa B kinase subunit epsilon)
- IDE (insulin degrading enzyme)
- NOSIP (nitric oxide synthase interacting protein)
- MAP7 (microtubule associated protein 7)
- STIMATE (STIM activating enhancer)
- TEX10 (testis expressed 10)
- RAB11FIP1 (RAB11 family interacting protein 1)
- CHEK2 (checkpoint kinase 2)
- JADE2 (jade family PHD finger 2)

Decreased expression (19):
HERPUD1, CDKN1B, TRIB3, VDAC1, ZMIZ1, CCNB2, EGF, PKIG, PCNA, ZNF586, PEG10, RPIA, MAP4K4, SLC35F2, GTPBP8, FAF1, NRIP1, CPNE3, NVL
